Organism: Homo sapiens
Source: Harmonizome dataset CMAP Signatures of Differentially Expressed Genes for Small Molecules
Set type: small molecule perturbation
Association: gene-small molecule associations by differential expression of gene following small molecule perturbation
Measurement: gene expression by microarray

Increased expression (98):
- FGF2 (fibroblast growth factor 2)
- NALF1 (NALCN channel auxiliary factor 1)
- LRFN4 (leucine rich repeat and fibronectin type III domain containing 4)
- COA1 (cytochrome c oxidase assembly factor 1)
- MARK4 (microtubule affinity regulating kinase 4)
- COL1A1 (collagen type I alpha 1 chain)
- TECPR2 (tectonin beta-propeller repeat containing 2)
- POM121L2 (POM121 transmembrane nucleoporin like 2)
- SYDE1 (synapse defective Rho GTPase activating protein 1)
- DOK4 (docking protein 4)
- CD52 (CD52 molecule)
- BTF3P11 (basic transcription factor 3 pseudogene 11)
- NCDN (neurochondrin)
- HCFC1 (host cell factor C1)
- MAN2A2 (mannosidase alpha class 2A member 2)
- ALDH7A1 (aldehyde dehydrogenase 7 family member A1)
- TUBG2 (tubulin gamma 2)
- MRC2 (mannose receptor C-type 2)
- HDAC7 (histone deacetylase 7)
- NOL6 (nucleolar protein 6)
- IL1RN (interleukin 1 receptor antagonist)
- CDK18 (cyclin dependent kinase 18)
- SPTA1 (spectrin alpha, erythrocytic 1)
- AHSG (alpha 2-HS glycoprotein)
- MMP3 (matrix metallopeptidase 3)
- RAD52 (RAD52 DNA repair protein)
- POLR2A (RNA polymerase II subunit A)
- CD83 (CD83 molecule)
- ZMYND8 (zinc finger MYND-type containing 8)
- LINC02249 (long independently transcribed non-coding RNA 2249)
- RGS12 (regulator of G protein signaling 12)
- RPL35A (ribosomal protein L35a)
- PPP2R3B (protein phosphatase 2 regulatory subunit B''beta)
- LENEP (lens epithelial protein)
- ZBTB40 (zinc finger and BTB domain containing 40)
- PRKCB (protein kinase C beta)
- IL20RA (interleukin 20 receptor subunit alpha)
- SLC17A2 (solute carrier family 17 member 2)
- CTTN (cortactin)
- COL5A2 (collagen type V alpha 2 chain)
- NXPH4 (neurexophilin 4)
- ADGRL1 (adhesion G protein-coupled receptor L1)
- ZNF280A (zinc finger protein 280A)
- FLJ22184
- ACTL8 (actin like 8)
- RYR2 (ryanodine receptor 2)
- HR (HR lysine demethylase and nuclear receptor corepressor)
- ALCAM (activated leukocyte cell adhesion molecule)
- ADAM22 (ADAM metallopeptidase domain 22)
- CTSF (cathepsin F)
- PACS1 (phosphofurin acidic cluster sorting protein 1)
- MAP2K7 (mitogen-activated protein kinase kinase 7)
- CYP26B1 (cytochrome P450 family 26 subfamily B member 1)
- PCDHGA1 (protocadherin gamma subfamily A, 1)
- FUT4 (fucosyltransferase 4)
- FAM76A (family with sequence similarity 76 member A)
- TRIM38 (tripartite motif containing 38)
- NR3C1 (nuclear receptor subfamily 3 group C member 1)
- PLLP (plasmolipin)
- NUDT18 (nudix hydrolase 18)
- LIN7B (lin-7 cell polarity scaffold B)
- BDKRB2 (bradykinin receptor B2)
- ABCB9 (ATP binding cassette subfamily B member 9)
- IL4R (interleukin 4 receptor)
- ARC (activity regulated cytoskeleton associated protein)
- ITGA3 (integrin subunit alpha 3)
- FN1 (fibronectin 1)
- SDC1 (syndecan 1)
- CPA2 (carboxypeptidase A2)
- INO80B (INO80 complex subunit B)
- CLIP1 (CAP-Gly domain containing linker protein 1)
- TENT5C (terminal nucleotidyltransferase 5C)
- ATP2B2 (ATPase plasma membrane Ca2+ transporting 2)
- DENND2B (DENN domain containing 2B)
- SLC48A1 (solute carrier family 48 member 1)
- PAX5 (paired box 5)
- SIK1 (salt inducible kinase 1)
- CDH4 (cadherin 4)
- DVL1 (dishevelled segment polarity protein 1)
- CLBA1 (clathrin binding box of aftiphilin containing 1)
- NECTIN3 (nectin cell adhesion molecule 3)
- PRDX2 (peroxiredoxin 2)
- TEDAR (terminal epidermal differentiation associated RNA)
- MAST3 (microtubule associated serine/threonine kinase 3)
- TK2 (thymidine kinase 2)
- TRPV1 (transient receptor potential cation channel subfamily V member 1)
- NR6A1 (nuclear receptor subfamily 6 group A member 1)
- ZER1 (zyg-11 related cell cycle regulator)
- B4GALT1 (beta-1,4-galactosyltransferase 1)
- LSR (lipolysis stimulated lipoprotein receptor)
- DLK2 (delta like non-canonical Notch ligand 2)
- AHR (aryl hydrocarbon receptor)
- MAFB (MAF bZIP transcription factor B)
- SMPDL3B (sphingomyelin phosphodiesterase acid like 3B)
- SFTPB (surfactant protein B)
- ANO2 (anoctamin 2)
- GP6 (glycoprotein VI platelet)
- BAHCC1 (BAH domain and coiled-coil containing 1)

Decreased expression (97):
ABCA5, ABHD17B, ADAM15, ADPRM, ALDH18A1, APH1A, ASAP1, B3GNT2, BAX, BCKDHA, BRIP1, BSG, CCNL2, CEP85, CLDND1, CWF19L1, EDC3, EIF2S3, ELP3, EML4, EOLA2, ERCC4, EXOC5, FKBP5, FNTB,
FOXC1, FUZ, GAMT, GATC, GLUD2, GNA13, GTF2I, HIRA, HP1BP3, IPO8, IRAK4, KCTD20, KDELR1, KITLG, KLF3, LCP1, LMAN1, LMNB1, LOC390998, LOXL1, LRP5L, LZTS3, MAGT1, MBTD1, MBTPS2,
MED18, METTL16, MINDY3, MPDU1, MTCP1, MTNAP1, NEAT1, NIPAL2, NR1D2, OSGEPL1, OSMR, PALS1, PEX26, PIP5K1A, PLD3, PLEKHB1, PRKAG1, PSENEN, R3HCC1L, SCYL2, SGPP1, SH3GLB2, SIX1, SLC27A6, SPRYD7,
SRD5A3, SUV39H2, SYTL2, TAF4B, TEDC2, TMEM209, TMEM230, TMUB2, TNFRSF12A, TNKS2, TOMM22, TRAIP, TRIM25, TRPM4, TSPAN1, TTPAL, ULBP2, YIPF5, ZBTB6, ZNF227, ZNF480, ZNF770

Gene set: harmaline-2805
